Organism: Homo sapiens
Source: Enrichr library LINCS L1000 Chem Pert Consensus Sigs
Set type: genes differentially expressed after treatment with a drug or compound
Resource: https://maayanlab.cloud/sigcom-lincs/#/Download

Up-regulated or higher (248):
TFPI2 MRPS18A CXCL14 COMMD8 NVL RNASE1 PRKAR2B MT1E MRPL42 MXRA8 TUBB6 REL NPTX2 TMEM158 PLA2G4A SELENOW TM2D1 ADM MGST2 VPREB3 PECR POLR3K MRPL17 GPR37 NT5E
MT1G CD55 PAX5 SCEL FAM162A CASP1 LEFTY1 NMU SAMSN1 COPS4 GALNT6 PDGFD MT2A IGFBP2 NDUFA3 HMGB2 SLC26A3 DNAJA3 FABP1 DAXX DIRAS3 NANOG CNIH1 MT1X SDC1
ACOT13 PUDP PTX3 PLPBP ID1 HPRT1 MS4A12 GJA1 CXCL12 TNC PER2 CA12 RBP1 EPHX1 USP13 MXRA5 FAP PCOLCE HOXA10 TNNT1 S100A8 POLE2 GEMIN2 MT1HL1 LRRC17
LMO2 SCGB2A1 P2RX5 SYBU GINS1 EPCAM ACOX2 PLIN2 NQO1 PCNA TXNDC9 MFAP2 TSC22D1 PRR15L LDB2 OLFML3 MLLT11 LIN28A UGT2B17 TST CCNB2 ARMCX2 TALDO1 MRPS33 LAMA4
DLGAP5 PRDX2 CLDN8 SLC35G2 NNMT GPA33 PYCARD GRB7 MRPL23 CLCA4 CRABP1 INAVA LSM3 GAL SALL2 LY75 SMAGP FGFR1 WFDC2 AKR1C3 SPAG16 BANK1 CACNA2D2 POLR2I CNIH4
AMPD3 MANSC1 SCGB1A1 RRAS2 SCD5 IFITM3 LPXN ETS2 COL1A2 PTGIS THBD LOX PRRX1 LY86 SPINK5 PTTG1 CHN1 FAR2 SNRNP25 PCSK1 MT1F CEACAM5 CEACAM7 PLXNA2 SELENBP1
PSMA3 NDUFB5 APIP CLEC2B MRPL15 CYP4B1 RAB25 CSTA TIMM8B SPRY4 DLD S100A14 PLS3 RPA3 ADORA2B TFF3 CCNF ESR1 SUCLG2 MMP9 DLK1 ZFP36L1 C2CD5 IFITM1 ZMYND8
MPZL2 CA2 CTSG RNH1 MCTS1 SH3BGRL3 CDK1 TPBG EMP2 MED28 DNAJC12 MALL RAB13 GSPT2 ERLIN2 HSD11B2 TMPRSS4 ESRP1 ZFPM2 PCLAF PQBP1 ISYNA1 GBE1 KRCC1 EMX2
POLR1C TMEM45A DYNLRB1 CR2 TIMM9 GINS2 C3 SLC39A8 TOB1 SCNN1A SCG2 WEE1 CD40 EIF4EBP1 CDC20 NRGN CDCA4 GREM1 UBE2C DMAC2L ATP5ME NDUFA6 LY6E NR2F6 CFI
EHF PPA2 MT1H PGAP3 MKNK2 RBX1 DEGS1 EREG OPHN1 MTHFD1 TMT1A AKR7A2 FBXO11 IL7R COA3 SCG5 FXYD3 ADIRF ISOC1 LAMP5 PLK1 EXPH5 ASS1

Down-regulated or lower (245):
ZKSCAN1, PIEZO1, UBR5, ZMYM2, PAK2, QKI, PCSK5, PNMA1, ITGAV, SPAG9, LAMB3, KLK6, ARAP2, DMTF1, CCDC93, DVL3, C1QB, TMSB15A, HSP90B1, MICA, HERC5, SCD, CASP10, ANKRD36, IRS1,
HSP90AA1, NPIPA1, ATF7IP, KDM2A, CCDC86, CYP1B1, NOTCH2NLA, YME1L1, REG1A, LTBP3, GOLPH3, FABP4, WWC1, CREB3L2, UPF2, ITGB1BP1, CXCL13, TSC22D2, RCBTB1, LPIN1, XPOT, SORBS1, LGR5, ZSWIM8, BMP4,
CIAO3, CDKN1A, MFAP3L, GZMH, KLHL24, OGA, JMJD6, TBX2, PILRB, PIAS1, PTPRE, SPTBN1, SNRNP70, MMP12, NXF1, SPARCL1, HSPA4L, NFIB, TUFT1, GOLGA8A, ADO, IRF4, CRISPLD2, PSME4, KLF6,
DNAJB2, HSPA9, CCND2, SLC46A3, ITGA6, DNAJC6, ITGB4, ABCG2, KAT2B, ACTG2, NPC1, KCTD5, YTHDF1, PTGER4, RELB, SMAD7, SOX9, HLA-DQA1, SLC7A1, AHNAK, JAK1, NACC2, GZMB, PLK2, PNISR,
MAGED2, GZMA, CSPP1, ICE1, CUX1, COL14A1, LUC7L3, TPM2, BRD2, DIO2, ATP6V1G1, PABPC3, TRAPPC3, RSRC2, LTF, TPD52, HMOX1, MICB, P2RY13, COL9A3, DMXL2, KRT14, SOD2, ARGLU1, STK10,
MYLK, WLS, TNFAIP2, PDZK1, WFDC1, PDZK1IP1, ELOVL5, PALLD, HMGCS1, WASL, RHOBTB1, CDK5RAP3, PRF1, FSTL3, LMO4, BPGM, CRY1, ADGRG6, VPS13B, SS18L1, HSPA1A, SLC39A6, SRSF11, DHRS7, MAPT,
SPATA20, NKX3-1, S100A10, WAC, KLK10, CDA, AZGP1, PCDH9, RHOB, SNCA, ODAM, AMDHD2, CNN1, PGGHG, GLA, RRAGD, TSPAN8, EIF4G1, RBP4, PBXIP1, NT5C2, SPINK1, ZEB2, PMP22, ZFC3H1,
CRYBG3, VCL, CXCL5, ABLIM1, HSPH1, OGT, ELN, P2RY14, CAP2, CSGALNACT1, GOLM1, CALCOCO2, PROM1, NPR3, ANXA3, CTNS, TMEM268, VPS54, CCL18, PINK1, FZD2, SRC, TYMP, LCN2, RNF167,
GREB1, CSAD, DNAJB6, FCGR3B, DNM1L, ULK1, TBX3, NKG7, GNA11, BMI1, HSPA6, UFM1, CERS2, COBL, RUBCN, FLNA, NR3C1, RPS4Y1, SYNM, KLK11, SH3BP4, NHERF1, PIP, PI3, SULT1C2,
SECISBP2L, COPG1, DNAJB1, NOTCH1, MYO5A, NBPF10, RALBP1, HNRNPH2, TRIO, SFRP4, SDC3, ABCC2, HSPB8, DMXL1, SEMA3C, ODC1, MAPKBP1, PLA2G2A, SPOP, UGCG

Gene set: Tranilast
